Gene list: transfection with siRNA targeting metastasis suppressor MAP2K6 GSE53668 mcf7:253
Species: Homo sapiens
Database: Enrichr library MCF7 Perturbations from GEO
Study: GSE53668
Set type: genes differentially expressed in MCF7 cells after a perturbation
Resource: http://www.ncbi.nlm.nih.gov/geo/

Up-regulated or higher (410):
PRDX1, CD164, TMBIM6, KIF5B, H2BC6, CERS2, ARL8B, RALA, UBA2, NMD3, ARPP19, TMEM135, DPM1, NRAS, NDUFC1, RAB10, LOC100129361, HSPA8, ARMCX1, AP3S1, FIS1, DLD, ZNG1F, RHOA, SCP2,
AMOTL2, UGCG, ATP1B1, LAPTM4B, SH3BGRL, NACA4P, LGALS1, MT2A, TDP2, SFXN2, H2BC7, ZFAS1, TMEM167A, THOC7, MORF4L1, CEBPB, SLC35A1, LYPLA1, SFN, CDKN1B, PSMB5, RPL29, STRAP, MAN1A1, HMGN4,
PRKAR1A, ERMP1, NIPSNAP3A, DYNLL1, PCMT1, H2BC12L, TCEAL1, ATP5ME, GSTM3, SEMA3C, TBC1D9, OSR2, PSMD10, H2BC9, TUBA1A, RHOC, H2AC19, TMBIM4, CIAO2A, CHMP2B, H1-2, NDUFA3, PEBP1, MZT2A, SPTSSB,
ENSA, UBR7, NAP1L1, SOD1, C17orf58, MAGED1, CELSR2, RASEF, RNF11, TSTD1, ATP6AP1, RAB25, SUMO2, MTPN, IFITM2, TOP2B, SUPT4H1, CD24, KRT10, DPYSL2, FUCA2, PPP3CA, KRT8, MAP1LC3B, PPP1CA,
SLC38A2, SCRN1, LMNB1, DKK1, LURAP1L, GTF2IP1, SEM1, SMG8, YWHAG, CMBL, MRPS21, STUB1, NAGK, KPNA2, SUCO, ARPC3, MMADHC, TMEM150C, FUBP3, GATA3, NDUFB11, TMEM64, RBBP7, CSNK2B, IRS1,
NDUFA1, ABRACL, RNASEK, RXRA, HMCN1, BTG1, FAM220A, MORF4, FTL, YWHAZ, NECAB1, CBX1, ATP6V1F, STARD7, DHX40, NEDD8, SEC23A, TMSB10, KIAA1191, MIF, TPBG, PPP4C, SNX6, SERINC1, PIAS3,
SYT1, TMED2, FTH1, SACK1B, CYP1B1, RCN2, CD63, CMC1, BCAS3, FBP1, DDOST, PLEKHF2, ISG15, EEF1B2, GMFB, C12orf75, B3GALNT1, STC1, FAM217B, BEX3, RPS9, NOP10, AK3, CBX4, PFN1,
TMX1, IGF1R, PCDH10, EID1, SLC25A43, TENT5A, RHOBTB3, ISOC1, ATP5PF, HIGD2A, RBX1, PRDX6, MYO6, HIF1A, UBP1, MGP, VAMP7, SPPL2A, RPL36AL, LPCAT1, F8A1, H2BC5, LOC728825, DSP, TSPYL4,
CCNI, GABARAPL2, PKIB, ARPC1B, GNG10, COX8A, TOMM7, RAC1, OAZ1, ME1, YME1L1, SLC19A2, TCEAL4, ARPC2, CNIH1, TSPYL1, TBCA, PTRHD1, MB21D2, AMIGO2, CDK2AP1, H3C10, NCOA3, COX7A2L, SULF2,
SEC23B, GPX4, DYNC1I2, DBI, TRAM1, IQGAP1, RNPEP, ARF5, BASP1, TMED10, PRR13, PLK2, SUCLA2, DCAF6, ZNG1A, BAG3, EEF2, CMTR2, SUMF1, RNF114, FTH1P5, HSPB1, ARL4A, RNFT1, ARMCX6,
CLIC1, APPBP2, TMEM123, ADNP, ERP29, EPCAM, H2BC21, UBL3, CA12, LDOC1, DCTN4, ITM2B, ATP6V0D1, SLC7A2, HSPA1B, NPTN, SDCBP, GNB2, PERP, TMA7, NAA50, ARMCX3, CUTA, SPAG7, ATP5MF,
KLF10, NPC2, ZNF217, ARL6IP5, AP1S1, PPP1CC, BRK1, MICU2, EEF1A2, ANXA5, AGR3, PRMT6, OSBPL9, SRSF9, AMZ2, QPRT, STK39, PFDN4, CHCHD2, RPS8, MT-ND4, MAL2, ID2, PLP2, NRIP1,
SIDT1, WDR82, DECR1, RTN4, SETP4, TMEM14C, PPIC, CXXC5, TACSTD2, SNHG8, SRSF11, SYPL1, TMEM258, ANXA2P2, USP32, RAD21, RDX, LAMTOR5, ASS1, YTHDF3, ZFYVE21, SPTSSA, RAP2C, NTAN1, CAV1,
TFRC, METRNL, TJP1, HADHB, H2BC12, ADIPOR1, SEMA4C, PHB2, PNRC1, EEIG2, PRDX5, TAX1BP3, USP32P2, ERH, CLIC3, RPS14P3, GREB1, NR2F2, PLOD2, LAPTM4A, ANXA2, RTL8C, SPCS1, NDUFB4, LAMTOR1,
SSR2, NELFCD, CXCL12, CYP51A1, APEX1, MIR21, H2AC6, ID3, S100A11, LMBR1, ZDHHC20, PAPSS2, HSPA1A, SLC27A6, RAP1B, DBF4, GNB1, BOD1, ATP5F1E, HEBP2, GNG5, RAB6C, BNIP3L, CDIPT, NPY1R,
SLC25A6, GABARAP, SH3BGRL3, ACTL6A, PTP4A1, GFRA1, CCNG1, DYNLT1, TMEM14A, PDCD10, PFDN5, UBE2A, TAGLN2, YWHAQ, MT-CO3, TM9SF2, ANXA3, ALCAM, ZBTB4, FREM2, GOLPH3, SNX3, CYC1, ENOPH1, TAF7,
TPD52L1, PTMAP5, DCPH1, AP2M1, IFITM3, HMGN3, S100A10, RRAGA, HNRNPR, UBE2E3

Down-regulated or lower (190):
ACTG1, AGR2, ALYREF, ANAPC11, ATP5PB, BAMBI, BOLA2, BUB3, CALM2, CCDC47, CCND1, CCT2, CCT6A, CCT8, CDK1, CDKN3, COX6C, CTSH, DAD1, DDX21, DDX39A, DKC1, DRG1, DUT, DYNLL2,
EEF1A1, EEF1A1P9, EIF3D, EIF4H, EIF5, EMC4, EMG1, FABP5, FAM162A, FAU, FEN1, FXYD3, GAPDH, GGCT, GHITM, GINS1, GLA, GMNN, GNL3, GNPNAT1, GRPEL1, GTF3A, H2AZ1, H3-3B, H3P6,
H4C3, HAT1, HMGB1, HMGN2, HNRNPA1, HNRNPA1P10, HNRNPAB, HSP90AA1, HUWE1, IARS1, IER3, ILF2, KARS1, KIF20A, KRT18, LOXL1, LXN, MCM2, MCM7, MLPH, MRPL3, MRPS23, MRPS24, MRPS34, MT-ATP6,
MT-CO1, MT-CO2, MT-ND2, MT-ND3, MTHFD1, MYC, MYL12A, NACA, NDUFB3, NDUFS5, NDUFS6, NFKBIA, NGRN, NIFK, NME1, NOB1, NOP56, NOP58, NPM1, NQO1, NSA2, NT5C3A, PCLAF, PCNA, POLR2G,
POLR3K, PPCS, PPIA, PRC1, PRIM1, PRSS23, PSMA6, PSMD2, PSMD6, PSME2, PTGES3, PTMA, PTTG1, PUS7, RAB1A, RAD51C, RAN, RANBP1, RPF2, RPL12, RPL13AP6, RPL14, RPL21, RPL22L1, RPL23A,
RPL24, RPL3, RPL30, RPL32, RPL34, RPL35, RPL36A, RPL37A, RPL39, RPL41, RPL6, RPL9, RPLP0, RPS12, RPS14, RPS15, RPS15A, RPS16, RPS17, RPS18, RPS19, RPS2, RPS20, RPS21, RPS23,
RPS24, RPS27, RPS29, RPS3A, RPS7, RPSA, RRM2, S100P, SAPCD2, SEC13, SELENOW, SERF2, SERPINA3, SET, SLC25A3, SLC25A5, SLIRP, SNHG1, SNRPD2, SNRPG, SPINT2, SRP9, SRRM1, SRSF2, STC2,
TFF1, TGFBI, TMSB4X, TPT1, TUBA1B, TUBA1C, TUBB4B, TXNDC5, UBC, UBE2T, UBL5, UFD1, UGDH, VDAC2, ZWINT
